Organism: Mus musculus
Source: KnockTF
Method: differential expression after knockdown or knockout of a transcription factor or cofactor; direction is not given

Most changed genes, in the source's order (200):
S100a3, Krt73, Krt71, Krtap16-3, Krtap9-1, Krtap4-7, Crym, Krtap5-2, Krtap6-2, Krtap13-1, Cryba4, Ly6g6d, Krtap5-1, Psors1c2, Padi1, Sct, Dct, Krt32, Dlx3, Mlana, Fbp1, Mt4, Gnmt, Slc4a1, Otop2,
Ctse, Csrp1, Tyrp1, Foxe1, Krt82, Cxcl9, Msx1, Nkd2, Gabrp, Slc40a1, Defb8, Sgpp2, Slc6a13, Gng13, Erdr1x, Syt4, Tagln3, Efhd1, Krt36, Krtap21-1, H2-M2, Sp6, Dnajc6, Cldn10, Sec14l4,
Ephb1, Bmp8a, Pnpla5, Selenbp1, Pdss1, Stra6, Cxcl10, Krtap12-1, Padi3, Acoxl, Panx3, Igtp, Lrrc15, Reg1, Cyp17a1, Msx2, Alox12e, Ptgds, Cited4, Robo1, Acox2, Corin, Rdh9, Mgll, Gpc3,
Edn2, Igfl3, Cidea, Usp18, Pik3r3, Ctps1, Fa2h, Dusp2, Serpinb11, Fcer1a, Vcam1, Tbx1, Crygn, H2-Ab1, Serpina1e, Wif1, Hoxc13, Aldh3a1, H2-T10, Shh, Elovl3, Cd3g, Slc39a6, H2-Q8, Serpinb12,
Fads3, Clstn3, Slc7a8, Oas1g, Cbs, Hba-a1, Sytl2, Clec4n, Map3k6, Hspa2, Rab15, Tap2, Gpx2, Vnn3, Gbp2, Wnt10a, Akr1c18, Rdh11, Krtap5-5, Dusp14, Oasl2, Ctsw, Krtap5-4, H2-DMa, Ifi35,
Mmp12, Oas2, Pdzk1, Scara5, Ovol1, Tnfsf13b, Slc23a3, Ear4, Pank1, Cldn3, Ednrb, Cyp51, Atp12a, Nup210, Cxcl16, Sox7, Atp1b1, Lrrc28, Mansc1, Wasf1, Cldn4, Trex1, Ear2, Psmb9, Zdhhc13,
Mgst3, Parp14, Rasl11b, Cd3e, Pxmp4, Capn12, Cyp2g1, H2-DMb1, Elovl4, Trp53inp1, St14, Hvcn1, Nkg7, Bmp4, Slc27a4, Ccl12, Dhcr24, Dhrs7, Acsl3, Foxq1, Sprr2f, Wfdc12, Gja1, Slc7a5, Trem2,
Tnn, Ifi47, Dok4, Egr2, Ccl5, Bnc1, Nupr1, Krtap15-1, Sox21, Ifit3, Zfp185, Mid1ip1, Gdf10, Cd3d, Cxcl13, Krt7, Alas2, Flrt3, Dgat1, Pmvk, Dpp4, Mmp13, Sulf1, Susd2, Otub2

Perturbed factor: Vdr (DataSet_11_176)
